Omeprazole_CHP-212
Homo sapiens, Harmonizome dataset Tahoe Therapeutics Tahoe 100M Perturbation Atlas

Omeprazole perturbation in CHP-212 cell line (Tahoe Therapeutics)

Set type: drug perturbation
Association: gene-drug perturbation associations by differential expression of gene following drug perturbation
Measurement: gene expression by RNA-seq

Increased expression (100):
AKAP12, FMN1, HSP90AB1, VCL, DST, UBR5, SPTBN1, DSCAM, FAM13A, EXT1, MAP1B, ITPRID2, MEF2A, HELZ, ENO1, COL3A1, FNBP1, TRIB2, PTPRD, CDH10, SOS1, PCDH9, GBE1, PSD3, P4HA1,
SLITRK6, REV3L, ERRFI1, PDE3A, RGS4, ASCC3, ZNF292, KDM3A, PRKAR1A, YEATS2, LSAMP, EIF2AK2, ZMIZ1, ADGRB3, BCAT1, PABPC1, MXI1, SCD, LRRFIP1, INSIG2, APP, DYNC1H1, NPAS2, KLF7, CTNNA1,
TOX, BBX, SEC31A, B3GALT1, TET2, DLC1, NES, RALYL, BAZ2B, GNPDA1, CEP350, ADGRG6, EIF4A2, TBL1XR1, CSDE1, CADM1, SPAG9, PHF21A, MYH9, MACF1, SEPTIN9, SLC6A6, MDM2, HSPA8, MEIS2,
GPC5, CTNND1, GNG2, EIF4G1, LINGO2, PLCB1, HUWE1, TTC3, RSL1D1, AFF3, PDIA3, AMOTL1, IGFBP5, MYO9A, SDCBP, CEMIP2, TET1, ANO6, ADARB1, DUSP16, DTNA, MBNL1, NR6A1, PGK1, HNRNPA2B1

Decreased expression (100):
RPL23, PTMA, IGF2, RPS6, RPLP1, RPL35A, TMSB10, RPL34, RPS19, ACTG1, DDX1, RPL19, RPL38, TPT1, RPS24, RPL36, HSP90AA1, NRG1, RPS12, VIM, GAPDH, RPL26, RPL12, RPS8, S100A9,
RPS14, RPS17, RPL37A, TBX2, RPL27, RPS29, RPS27A, RPS3, FTL, RPL31, RPL28, LUC7L3, RPL32, RPL9, MARCKS, RPL17-C18orf32, PRRC2C, RPS25, ANKRD12, DCAF7, RPS23, THSD4, RPS27, RPL36A, RPL37,
ENAH, LMNA, RPL35, GNAS, RPS11, RPL7A, HMGB2, GREM2, RPL30, SOX4, RPL13A, NAP1L1, RPS20, GATA3, NME2, EIF1, SPARC, RPS5, PIAS1, B2M, ATRX, BMPR2, RPS15, PNISR, RPL11,
RPS16, WSB1, RPL18, TOMM20, MX2, IGFBP3, RACK1, BCAS3, SMARCC1, RPLP2, CDH2, TPST1, RPS21, FBXL20, NPEPPS, MT2A, CEMIP, SMC4, LDHB, EEF1D, RPL5, H3-3B, NALF1, BTN3A3, ATF4
